# A549 LOMUSTINE 10UM 24H

Organism: Homo sapiens
Source: Enrichr library Sciplex Drug Perturbation Signatures 2025
Set type: genes differentially expressed after treatment with a drug or compound
Resource: https://jaspar.elixir.no/

Up-regulated or higher (500):
SYCP2, FAM168A, BDP1, S100A10, THSD4, OSBPL10, TLK1, IL6ST, MAPRE2, GRB2, CEACAM6, F11R, SMURF2, PCNX4, SYT1, GOLM2, SMC1A, ITGA6, ITPK1, RPL4, UBE2G1, PI4KA, ARHGEF12, NONO, SMIM44,
C1QBP, SAE1, CRTAP, NEB, CDC27, ZNF566, DZIP1, DTD1, QRICH1, NACC1, CADM1, HOOK3, SRSF10, NRCAM, NF1, ARL6IP1, PAPPA, MTERF3, SPATS2L, MYOF, GANAB, EPB41L1, HSPH1, EVL, UBR3,
AKAP10, TNKS, CEP83, DSPP, LMAN2, EXOC4, ANKH, PEAK1, SCAMP3, KPNB1, NAALADL2, PCM1, KYNU, RNF216, DENND1A, ATP6V0A1, TNPO1, LEPROTL1, HNRNPC, ADIPOR2, ASPM, ANXA1, R3HDM1, CENPF, PBX1,
SMAD3, CRY1, GCN1, OSBPL1A, MBNL1, PPP6R3, GPATCH2, STK32B, TIA1, ESD, KMT2A, RPS7, AK3, DSCAM, WAPL, BMP1, BCCIP, EIF4G3, EPHX1, STK24, EXOSC5, SMURF1, NHS, RHOC, SLIT3,
MARCHF6, SCD, MYO1B, RPL13A, SASH1, STOM, HNRNPR, CDKL5, HAS2, GPR39, ANKRD18A, TFCP2, TCIRG1, IMMP2L, NUCB1, ATXN7L1, SRBD1, EXT1, SLC38A6, POLR2L, ATP5F1B, WDR35, CCDC47, SMIM10L1, SFT2D2,
CNBP, SLC38A10, TRERF1, UBE2O, ABTB3, GIT2, SYNJ2BP, WDR45, LMNA, ELP4, CUEDC1, ARHGAP24, PAPOLA, MICAL3, CORO1B, NCOA3, PKM, PPFIA1, GLI2, ZFP30, RC3H1, SLC35F3, PRUNE1, ARL4C, D2HGDH,
MLLT6, ZNF33B, FNBP1L, SBF2, LAMA5, RAD18, BTBD7, NFIB, ENO1, DHCR24, ACTN4, BSG, ANAPC1, MSI2, COX8A, CCDC97, MGST1, NT5C3A, MDM2, TUBA1B, NCOA6, RNF149, GAPDH, MAML3, RPS29,
MEIS2, NEDD4L, NUDT9, SPOP, MGST2, CALR, MZT2B, ALMS1, FAF1, HADHA, FTO, MAK16, PKN2, SLC39A6, USP9X, PDCD11, IFT81, IRF2BP2, STEAP2, GPAT4, FLNB, TBC1D5, MAML2, FNBP4, BRCA1,
TBCE, ZNRF3, LACTB2, IGF1R, COX6A1, SMCHD1, COX15, ARID4A, ZNF207, RPLP1, BUD23, HAGH, MED13L, SSH2, BABAM2, RNASE12, MICAL2, RPL37, SEPTIN9, MYO10, SATB2, APH1B, TNRC6A, CCDC57, SMYD3,
MRTFA, AOPEP, HMGCS1, DAAM1, SMAD6, HMMR, RFC2, UBB, STK38, TMEM164, CHLSN, GNB1, CAMKMT, DNAJC7, FOXM1, ASCC1, GABRB3, PSMB2, CPEB4, ZEB1, MRPS11, SHCBP1, TMEM168, TFRC, PUM1,
RPH3AL, YIPF4, DESI2, MSH3, ST3GAL1, U2SURP, WWC3, ALCAM, GALNT10, ADAM9, LARP4, TMEM87A, ZMYM4, DGKD, SIN3A, PRRC2B, DEK, ELAVL1, GART, EML4, ARID1A, RNF38, PDLIM5, PIEZO1, SUPT5H,
ZFAND3, MAP7, SMARCB1, CMTM6, BCL11B, DENND5B, MEGF9, PHLPP1, PRKAA1, MAP4, POU2F1, GPHN, MAPKAP1, DHRS3, ARHGEF11, DNMT1, MED24, ANO10, FTH1, DSTN, WWC1, SOCS4, COL5A2, DOCK7, TMOD3,
SCMH1, NEMF, MON1B, SPOPL, SNF8, PCDH9, GNAI1, MYO9B, SET, STAU2, DCAF12, GPC6, HSD17B14, TARS2, RSRC1, HSPG2, LIN9, NUBP2, KATNBL1, ARMH3, ACOT7, ITSN1, SRC, TOM1L1, UBR5,
SLX4IP, FBXW8, GCLM, SCAMP1, RBFOX3, NUCKS1, MPG, ZNF655, NDUFAF6, PIR, ACYP2, SLC35D1, GNG7, KLHDC10, CENPP, KRT8, FOXK1, ZNF609, FARP1, PRR12, MED29, POLR1A, SMARCC1, DDX46, PHF12,
DENND1B, SLC20A2, HIVEP2, KCTD1, PLEKHH2, MTIF2, RABGAP1L, TENT2, EGLN1, UBE2D2, SOS2, ESCO1, PPFIBP1, TMEM44, TRIM56, LARGE1, TRAF3, ELF2, FOXK2, SCFD1, ATXN2, ZMYND8, DCAF5, FAM13A, TTLL10,
SS18L1, KRT18, ZCCHC2, CHD3, RPRD1A, WDR43, COA1, SUPT16H, ALDH1A1, CDC37, SLC16A5, NUP153, CNOT1, SIPA1L3, KPNA3, HOMER2, GMPS, ZNF652, KIAA1958, PROCR, PCCA, SPC24, GRIN2B, DMWD, MBTPS2,
PRKCI, MTCL2, FAM169A, R3HDM2, ATP2B4, NUMB, CA12, AHNAK2, EDF1, PBRM1, VOPP1, ALDH3A1, ENSA, NDUFS4, CD82, AGO3, RPL30, UNC45A, EFR3A, NBAS, SEC62, HIF1A, PPP3CA, TMBIM6, NR3C1,
MACF1, BLTP3B, RBM20, UBL4A, SUCLG2, VPS72, AKR1C2, C5, ALPK1, SERBP1, ATL2, POM121C, RPL11, UQCC1, NPTN, PDGFD, PACSIN2, LRP5, ATXN7, ACIN1, TMPRSS4, TNS3, TEAD1, VEZF1, MLH3,
NSF, SNX13, METTL15, FANCC, CCNB1IP1, CDC42SE2, SZT2, CEP350, FAM107B, REV3L, LRBA, LCOR, GOLGB1, ZNF124, RNF103-CHMP3, NUP155, GNPDA1, EP400, DENND5A, SEC31A, SNAP25, APLP2, PDE4D, ZNF75A, NEK4,
MPZL1, LRRFIP2, HELLS, FASN, LAPTM4A, MYO5A, CHD6, HMOX1, STX8, RICTOR, KRT7, MICU1, RANBP2, RNGTT, C2CD3, FTL, ERBIN, HUWE1, SLIRP, SLC43A2, STRN3, CD44, TBC1D16, PKP4, CPEB3

Down-regulated or lower (499):
DGLUCY SLC7A11 TNFRSF10B CUX1 GLG1 NEK7 NBEAL1 LRP10 TOP2A SCAF11 EPS8 GON4L TCF12 ZFC3H1 MPP3 NDUFS1 UTP18 NFATC3 PCSK5 KANSL1 PTPRA GPS2 MAD1L1 CNPY2 CYP2S1
KHSRP TRAPPC8 FA2H CARNMT1 ADCY8 FRMD3 ETFA GRAMD1B DLGAP5 UNK DNAJC1 KIFC3 APBB2 ARID2 RRAS2 LIMCH1 GSK3B PHF21A AFF1 FGA KAT6B RARRES1 CPT1A RACK1 DARS1
CNNM1 ZNF146 SUMO1 SUPT6H NPEPPS KRIT1 ZNF618 CCSER2 SF3B1 LRP6 SLC9A8 PARM1 LMAN1 CHCHD2 RPS21 SMG1 ACOT9 FMNL2 CNOT4 CTSL TBCA NUP98 RPL14 PLPP1 KPNA6
NUAK1 CAMK2D GNAQ AARS1 CLPTM1 ATRX NFAT5 KMT2C DAPK1 PITPNA SH3D19 RPL10A SCAI SMC5 CREBBP ASPH POTEF UBE2R2 SEPTIN6 TRPC1 SMOX ATP1B3 SLC2A13 ZMIZ1 ERBB3
BPTF PCNX2 RCOR1 DST NAA38 TCF7L2 DDX52 GCNT2 ATXN1 ACBD3 TNPO3 NIPSNAP1 HSP90AB1 RCC1L ITGB5 ARHGAP18 WWP1 CDR2 COPB1 FNDC3B USP36 FN1 FAM168B CLTA CUL5
GPCPD1 MSN KIF5B GRAMD1A SESTD1 PELP1 TNFSF15 NQO1 VCP TFPI ABCC3 USP34 DNAAF9 LDLRAD4 ARF4 CPNE4 BICDL1 NUP58 DHX32 GNPTAB SPPL2A IGFBP3 ZNF281 TNFRSF1A SMAD2
BCLAF1 PRKCSH MTUS1 CYB5B ACTG1 SEL1L3 NIPSNAP2 TBC1D8 AKR1C1 SMG5 ZFP36L1 ABCC5 IGFBP4 DIS3L IRS1 DOCK5 TM4SF20 MAP3K20 TAOK3 ARHGEF28 EFNA5 BMPR2 TXNRD1 NT5DC1 UNC13B
ATP2B1 ZNF518A RPL8 FNDC3A AGAP1 THRB NUDC CASP8AP2 HSPD1 IGF2BP2 KIF21A FCGBP ZBTB7A TM9SF3 NCOA1 RAB5A RTN4 EVA1C CCNY ROBO1 LGALS3 NSD3 RHOBTB1 ZFAND6 THSD7A
RIN2 PATJ SLC7A5 UTY SLC38A2 MGA SLC12A2 PPP2R2A RBM6 MYDGF TXN2 UGDH GLYR1 HDGF RBM3 PTPRF DOCK8 PTPN12 SNX5 EIF3E MARK3 SCLT1 SPRED2 GNG12 CNTN1
CAMSAP2 EIF1 STYXL1 YWHAQ WWC2 ANKRD44 BAZ1B FBH1 ENAH SRGAP1 TBL1XR1 FOCAD LRCH1 EEF2K AKT3 EPAS1 SLCO3A1 TAOK1 SETD1A PMEPA1 PTP4A2 PLEC HSPA9 ARFGEF1 TPM3
ROCK1 HNRNPU PTGR1 POC1B ATRN CACNA1D RBM39 CSE1L VWA8 AFDN VTI1A YWHAE ANKRD27 KIDINS220 MACROD2 FAM161A MKI67 GALNT15 RPS17 ACSL3 MORC4 AGFG1 FAM222B PDE8A PCMTD1
ALKBH5 NFE2L2 IQGAP1 TMTC3 PLA2G4A PALS1 ELOVL6 KHDC4 EIF5B SLC22A23 MYADM ASH1L GEN1 HSF1 TRNP1 AKR1B10 SNRPD2 WWTR1 RPL12 ATP2A2 CFH CBX5 LUC7L PSEN1 LAPTM4B
HIP1 KIF13A ANKRD17 PHB2 SARAF ZNF638 PHIP MUC5B SLC23A1 ITGB1 RHPN2 SLTM YWHAZ GPRC5A YAP1 S1PR3 HECW1 TRPC4AP PLAUR LRRK1 RPL23A ARHGAP26 CXXC1 TPST1 TRIOBP
GNE CRK IL13RA1 PRDX1 KARS1 RPS18 ITSN2 GLDC NFIA PRKD2 GAB2 POLR1D DENND4C STIM2 COX5A CACNA2D1 CLIP2 CP ATP9A PDIA4 COTL1 GATAD2B RPL32 DHX33 JPT1
ABCC1 SLC38A1 TOM1L2 TMEM131 PSD3 PRR14L MKLN1 TNFRSF21 SLC22A3 POT1 SH2D4A BMPR1B FBXW7 G3BP2 NEO1 ASAP1 TAPBP EZR EHBP1 AMIGO2 RNF115 PLEKHA5 RNF10 IMPDH1 FAF2
PDE10A AGR2 ANTXR1 MAPK8 DNPEP CD55 RAB1A SH3KBP1 PRPF8 LRP12 ARL6IP5 AHI1 SUMF1 PLCXD3 IQSEC2 ERC2 ATE1 SLC31A1 ATP1B1 EXOC2 FGFR4 DICER1 HM13 APP LSM14A
SMYD2 LDHB BAIAP2L1 JMJD1C RPTOR RANGAP1 SELENOI MTR SVIL TUBD1 SHANK2 MTDH AKAP12 FLNA NRG1 RIOK3 SMC6 NPM1 PRPF31 CNTNAP3B REPS1 JUP FGB METTL8 ABCC4
LGALS3BP SLC39A14 UBE2E2 AP1G1 RPN1 NECTIN2 ERMP1 CNKSR3 SQSTM1 RASA2 MCU POGZ RANBP10 CEP95 GPRC5C AK1 PABPC4 SF3A3 SEC13 NSMCE2 RAB11A WWOX TADA2A FGD6 TBCK
SHISA5 SERINC5 NSD2 KIF13B TBL1X CD46 RPS9 STAM DNAJC11 GPATCH8 TPM4 PAQR5 ANP32B PTPN3 PTPRK LPGAT1 PPCDC ERC1 FOXP1 CTSD MYO1D AVPI1 PIK3C2B FBXL17 NR2F2
TNRC18 CTNNA1 XRN2 MCM9 SPNS1 RPS3 NTN4 SYNCRIP EPB41 ABCC2 SMARCC2 ACLY MTHFD1L CD81 TRA2A FPGS ANXA2 RABGAP1 FUT8 ATP5MC2 TET3 UBN2 SEC24D ANKIB1
